MGS1169 Murine TA and EDL muscles PGC1a KO v control GSE34773
Mus musculus, Enrichr library SysMyo Muscle Gene Sets

Study: GSE34773
Set type: genes differentially expressed in disease samples or models against controls
Resource: http://sys-myo.rhcloud.com/

Up-regulated or higher (72):
Large1, Cd55, Casr, Prkd1, Apobr, Rhoq, Kcnq5, Rnf13, Metap1, Naa50, Phkg1, Cyfip2, Ptbp2, Synm, Ube2d3, Peg3, Tec, Panx1, Bcap31, Fkbp9, Ppp2r3a, Zfp825, Rai14, Rps20, Psmc6,
Scx, Chrnb1, Tbrg1, Cops3, Cops2, Hcfc1r1, Ubr3, Uaca, Vapa, Rpl4, Ttll7, Srpk3, Cct4, Alg6, Sugt1, Tceal8, Cavin4, Sil1, Anapc4, Sppl2a, Cnbp, Ppargc1a, C1galt1c1, Lamp2, Eda2r,
Cops4, Dock7, Snx13, Bex1, Tsc22d1, Enpp4, Mllt11, Phkb, Cse1l, Cd24a, Cacybp, Tceal9, Phtf2, Apobec2, Psmd6, Pdlim3, Kcnab1, Nedd4, Sgf29, Sec23a, Lrp11, Ttc13
